Gene list: alexidine-2576
Species: Homo sapiens
Database: Harmonizome dataset CMAP Signatures of Differentially Expressed Genes for Small Molecules
Set type: small molecule perturbation
Association: gene-small molecule associations by differential expression of gene following small molecule perturbation
Measurement: gene expression by microarray

Increased expression (100):
- ABCA1 (ATP binding cassette subfamily A member 1)
- ANKRA2 (ankyrin repeat family A member 2)
- ARAP2 (ArfGAP with RhoGAP domain, ankyrin repeat and PH domain 2)
- ARHGEF10 (Rho guanine nucleotide exchange factor 10)
- ARHGEF9 (Cdc42 guanine nucleotide exchange factor 9)
- AZI2 (5-azacytidine induced 2)
- BTBD8 (BTB domain containing 8)
- CCPG1 (cell cycle progression 1)
- CDC25C (cell division cycle 25C)
- CILK1 (ciliogenesis associated kinase 1)
- CLCN4 (Cl-/H+ antiporter 4)
- CLGN (calmegin)
- CMAHP (cytidine monophospho-N-acetylneuraminic acid hydroxylase, pseudogene)
- COL15A1 (collagen type XV alpha 1 chain)
- COPE (coat protein complex I subunit epsilon)
- CREM (cAMP responsive element modulator)
- CTH (cystathionine gamma-lyase)
- DCN (decorin)
- DDIT3 (DNA damage inducible transcript 3)
- DNAJB12 (DnaJ heat shock protein family (Hsp40) member B12)
- DYNC2H1 (dynein cytoplasmic 2 heavy chain 1)
- DZIP3 (DAZ interacting zinc finger protein 3)
- EGR3 (early growth response 3)
- ENAH (ENAH actin regulator)
- ENPP2 (ectonucleotide pyrophosphatase/phosphodiesterase 2)
- FCAR (Fc alpha receptor)
- FCMR (Fc mu receptor)
- FLRT2 (fibronectin leucine rich transmembrane protein 2)
- GPR19 (G protein-coupled receptor 19)
- GRB10 (growth factor receptor bound protein 10)
- H1-10 (H1.10 linker histone)
- H1-2 (H1.2 linker histone, cluster member)
- H2AC6 (H2A clustered histone 6)
- H2BC11 (H2B clustered histone 11)
- H2BC12L (H2B clustered histone 12 like)
- H2BC4 (H2B clustered histone 4)
- H2BC5 (H2B clustered histone 5)
- H2BC9 (H2B clustered histone 9)
- H4C3 (H4 clustered histone 3)
- H4C4 (H4 clustered histone 4)
- IFIT1 (interferon induced protein with tetratricopeptide repeats 1)
- IFIT2 (interferon induced protein with tetratricopeptide repeats 2)
- IFIT3 (interferon induced protein with tetratricopeptide repeats 3)
- INHBE (inhibin subunit beta E)
- ITGB5 (integrin subunit beta 5)
- KDM7A (lysine demethylase 7A)
- KIF18A (kinesin family member 18A)
- KLF2 (KLF transcription factor 2)
- KRCC1 (lysine rich coiled-coil 1)
- LARP7 (La ribonucleoprotein 7, transcriptional regulator)
- LAT2 (linker for activation of T cells family member 2)
- LEF1 (lymphoid enhancer binding factor 1)
- LILRA6 (leukocyte immunoglobulin like receptor A6)
- LPAR1 (lysophosphatidic acid receptor 1)
- LY96 (lymphocyte antigen 96)
- MCC (MCC regulator of Wnt signaling pathway)
- ME1 (malic enzyme 1)
- MT1E (metallothionein 1E)
- MT1F (metallothionein 1F)
- MT1G (metallothionein 1G)
- MT1H (metallothionein 1H)
- MT1HL1 (metallothionein 1H like 1)
- MT1M (metallothionein 1M)
- MT1X (metallothionein 1X)
- MT2A (metallothionein 2A)
- N4BP2L2 (NEDD4 binding protein 2 like 2)
- NBR2 (neighbor of BRCA1 lncRNA 2)
- NFKBIL1 (NFKB inhibitor like 1)
- NPC1 (NPC intracellular cholesterol transporter 1)
- OLAH (oleoyl-ACP hydrolase)
- P2RX7 (purinergic receptor P2X 7)
- PCNX1 (pecanex 1)
- PDE4DIP (phosphodiesterase 4D interacting protein)
- PLSCR1 (phospholipid scramblase 1)
- PRAMEF11 (PRAME family member 11)
- PSPH (phosphoserine phosphatase)
- PYGB (glycogen phosphorylase B)
- RGS10 (regulator of G protein signaling 10)
- RIMS3 (regulating synaptic membrane exocytosis 3)
- RNFT1 (ring finger protein, transmembrane 1)
- RPS6KA2 (ribosomal protein S6 kinase A2)
- SCG5 (secretogranin V)
- SIRT1 (sirtuin 1)
- SLC16A4 (solute carrier family 16 member 4)
- SLC30A1 (solute carrier family 30 member 1)
- SLC68A1 (solute carrier family 68 member 1)
- SLC7A11 (solute carrier family 7 member 11)
- ST3GAL6 (ST3 beta-galactoside alpha-2,3-sialyltransferase 6)
- TESMIN (testis expressed metallothionein like protein)
- TLK1 (tousled like kinase 1)
- TMT1A (thiol methyltransferase 1A)
- TNFAIP2 (TNF alpha induced protein 2)
- TNFRSF12A (TNF receptor superfamily member 12A)
- TNIK (TRAF2 and NCK interacting kinase)
- TRA (T cell receptor alpha locus)
- TRIB3 (tribbles pseudokinase 3)
- TRPS1 (transcriptional repressor GATA binding 1)
- ULBP2 (UL16 binding protein 2)
- ZBTB20 (zinc finger and BTB domain containing 20)
- ZNF276 (zinc finger protein 276)

Decreased expression (96):
- LIME1 (Lck interacting transmembrane adaptor 1)
- ME3 (malic enzyme 3)
- NTHL1 (nth like DNA glycosylase 1)
- ADM (adrenomedullin)
- NEUROD4 (neuronal differentiation 4)
- TRANK1 (tetratricopeptide repeat and ankyrin repeat containing 1)
- ANKRD2 (ankyrin repeat domain 2)
- NRAP (nebulin related anchoring protein)
- JMJD4 (jumonji domain containing 4)
- C3 (complement C3)
- TNNT1 (troponin T1, slow skeletal type)
- DHODH (dihydroorotate dehydrogenase (quinone))
- CDR2L (cerebellar degeneration related protein 2 like)
- LY6D (lymphocyte antigen 6 family member D)
- TAS2R1 (taste 2 receptor member 1)
- SULT1B1 (sulfotransferase family 1B member 1)
- CYP17A1 (cytochrome P450 family 17 subfamily A member 1)
- DPYS (dihydropyrimidinase)
- GIPR (gastric inhibitory polypeptide receptor)
- ZBTB33 (zinc finger and BTB domain containing 33)
- EYA3 (EYA transcriptional coactivator and phosphatase 3)
- PLA2G1B (phospholipase A2 group IB)
- DGCR5 (DiGeorge syndrome critical region gene 5)
- P2RY6 (pyrimidinergic receptor P2Y6)
- CCL21 (C-C motif chemokine ligand 21)
- SLC9A3 (solute carrier family 9 member A3)
- SEC14L5 (SEC14 like lipid binding 5)
- ARRB1 (arrestin beta 1)
- CBR3 (carbonyl reductase 3)
- C7 (complement C7)
- PMFBP1 (polyamine modulated factor 1 binding protein 1)
- ADGRA3 (adhesion G protein-coupled receptor A3)
- NTF3 (neurotrophin 3)
- GSN-AS1 (GSN antisense RNA 1)
- SLCO1B1 (solute carrier organic anion transporter family member 1B1)
- MAGOHB (mago homolog B, exon junction complex subunit)
- ELOA2 (elongin A2)
- STRA13
- TPM3 (tropomyosin 3)
- PTGIR (prostaglandin I2 receptor)
- GNG3 (G protein subunit gamma 3)
- SYT13 (synaptotagmin 13)
- HP (haptoglobin)
- SCN10A (sodium voltage-gated channel alpha subunit 10)
- TRMT9B (tRNA methyltransferase 9B (putative))
- ADORA3 (adenosine A3 receptor)
- IQSEC2 (IQ motif and Sec7 domain ArfGEF 2)
- IL12RB1 (interleukin 12 receptor subunit beta 1)
- CABP2 (calcium binding protein 2)
- FBXO31 (F-box protein 31)
- MMACHC (metabolism of cobalamin associated C)
- KIF17 (kinesin family member 17)
- FKBP5 (FKBP prolyl isomerase 5)
- RPP25 (ribonuclease P/MRP subunit p25)
- CBX8 (chromobox 8)
- PMEL (premelanosome protein)
- FBXO40 (F-box protein 40)
- HILPDA (hypoxia inducible lipid droplet associated)
- SDF2L1 (stromal cell derived factor 2 like 1)
- MSC (musculin)
- SCG2 (secretogranin II)
- PFKFB3 (6-phosphofructo-2-kinase/fructose-2,6-biphosphatase 3)
- LAMP3 (lysosome associated membrane protein 3)
- PBOV1 (prostate and breast cancer overexpressed 1)
- AIRE (autoimmune regulator)
- H3C11 (H3 clustered histone 11)
- PPP4R3B (protein phosphatase 4 regulatory subunit 3B)
- ABCA7 (ATP binding cassette subfamily A member 7)
- IRF2BP1 (interferon regulatory factor 2 binding protein 1)
- CDH10 (cadherin 10)
- CHRNA5 (cholinergic receptor nicotinic alpha 5 subunit)
- IGKV3-20 (immunoglobulin kappa variable 3-20)
- TSPAN5 (tetraspanin 5)
- WASF3 (WASP family member 3)
- EPN1 (epsin 1)
- ADGRE2 (adhesion G protein-coupled receptor E2)
- NPPB (natriuretic peptide B)
- TWNK (twinkle mtDNA helicase)
- PHACTR1 (phosphatase and actin regulator 1)
- GABRB2 (gamma-aminobutyric acid type A receptor subunit beta2)
- FAM86C1P (family with sequence similarity 86 member C1, pseudogene)
- CD69 (CD69 molecule)
- GSTT1 (glutathione S-transferase theta 1)
- AEN (apoptosis enhancing nuclease)
- MOXD1 (monooxygenase DBH like 1)
- TMEM120B (transmembrane protein 120B)
- IGF2BP2 (insulin like growth factor 2 mRNA binding protein 2)
- POP1 (POP1 ribonuclease P/MRP subunit)
- FRMPD1 (FERM and PDZ domain containing 1)
- PRDM12 (PR/SET domain 12)
- ACTR8 (actin related protein 8)
- FAM163A (family with sequence similarity 163 member A)
- NDE1 (nudE neurodevelopment protein 1)
- FOXN2 (forkhead box N2)
- SH2D4A (SH2 domain containing 4A)
- LIMS2 (LIM zinc finger domain containing 2)
